# Hydroxyurea_SNU-423

Organism: Homo sapiens
Source: Harmonizome dataset Tahoe Therapeutics Tahoe 100M Perturbation Atlas
Set type: drug perturbation
Association: gene-drug perturbation associations by differential expression of gene following drug perturbation
Measurement: gene expression by RNA-seq

Hydroxyurea perturbation in SNU-423 cell line (Tahoe Therapeutics)

Increased expression (100):
SPARC, NAMPT, UGCG, RPS6, ZNF292, PABPC1, HIF1A, ATP13A3, HMGA1, MT2A, VEGFA, SBF2, RPS3, RPL5, RPS12, TENT5A, MKI67, NAV2, ESYT2, ARRDC3, WSB1, ANLN, FNDC3B, SPAG9, DIAPH3,
RBPJ, FHIP1A, RPL9, ANXA5, TOP2A, CCNL1, EDIL3, UBA6, TSC22D2, RTN4, RB1CC1, JMJD1C, RPL36, PNISR, NT5C2, RACK1, ITCH, MXI1, SMC4, RAB6A, KIF4A, PTBP3, FOSL1, RNF145, RPS8,
MLLT10, RPS23, HELZ, SLC25A5, TPX2, KLF6, RPL7A, RPLP2, RNF24, RPS21, UBE2H, UBR2, RPL37A, MIS18BP1, ALCAM, NPEPPS, MSN, DENND4C, PFN1, POLR2A, TBK1, ITGB1, SSBP2, KDM6A, SNX13,
LCORL, UBE2D3, WTAP, KMT2E, RPS29, LUC7L3, PTBP2, CDC27, BHLHE40, SRGN, KIF13A, PRKRIP1, PICALM, PHIP, TTK, RASA2, ABCA5, TBC1D12, TGFB2, MAP3K2, CENPF, ADAM17, NUP58, TRIO, FYN

Decreased expression (100):
VIM SOD2 HSP90B1 HSPA5 AHNAK MYH9 IQCJ-SCHIP1 AKAP12 CANX IGFBP3 HSP90AB1 IER3 KCNMA1 GLIS3 GAPDH ENO1 EEF2 COL6A3 CD44 LDHA UBC MARCKS DST HMGA2 HLA-E
CALR TMSB10 CDH13 PLIN2 PGK1 NPM1 VCL ASPH SQSTM1 TMSB4X GRIN2A IFIT3 VCAN PHF3 AGAP1 MACF1 HLA-B ZSWIM6 ZMYND8 GOLGB1 CTNNA1 BTG1 RND3 FTH1 CTSB
FN1 IFI16 INTS6 ZBTB38 RAI14 PARP14 FRMPD4 EPAS1 IFIT2 MAGI2 HLA-A COL1A1 KDM3A FAM20C SFRP1 HNRNPU PAPPA NAV1 GNB1 EXT1 JUN DIAPH2 SP100 FTL HDAC9
ITGA3 LOC112694756 AFF3 RRBP1 P4HB IMMP2L BICC1 LRRFIP1 HDLBP ABCA1 FRMD4A APLP2 TPM4 NAP1L1 STC1 COL5A1 CUL4B TMEM132D SPDYA SPTBN1 PDIA3 APP TAOK1 NRN1 GPC6
